Gene set: LJP008 HCC515 24H-CGK-733-10
Species: Homo sapiens
Database: Enrichr library LINCS L1000 Chem Pert
Set type: genes differentially expressed after treatment with a drug or compound
Resource: https://clue.io/

Up-regulated or higher (111):
- ATF4 (activating transcription factor 4)
- CFDP1 (chromatin remodeling protein CFDP1)
- SLC3A2 (solute carrier family 3 member 2)
- VAT1 (vesicle amine transport 1)
- HSPA1A (heat shock protein family A (Hsp70) member 1A)
- HBEGF (heparin binding EGF like growth factor)
- NAMPT (nicotinamide phosphoribosyltransferase)
- CXCL2 (C-X-C motif chemokine ligand 2)
- GRB10 (growth factor receptor bound protein 10)
- LAPTM5 (lysosomal protein transmembrane 5)
- SLC2A10 (solute carrier family 2 member 10)
- PHYH (phytanoyl-CoA 2-hydroxylase)
- BASP1 (brain abundant membrane attached signal protein 1)
- PTX3 (pentraxin 3)
- LDLR (low density lipoprotein receptor)
- CTSA (cathepsin A)
- MT1F (metallothionein 1F)
- DHRS7 (dehydrogenase/reductase 7)
- RCN1 (reticulocalbin 1)
- IFRD1 (interferon related developmental regulator 1)
- ARL1 (ARF like GTPase 1)
- HERPUD1 (homocysteine inducible ER protein with ubiquitin like domain 1)
- YIF1A (Yip1 interacting factor homolog A, membrane trafficking protein)
- NEU1 (neuraminidase 1)
- SLC75A1 (solute carrier family 75 member 1)
- ACBD3 (acyl-CoA binding domain containing 3)
- SOX9 (SRY-box transcription factor 9)
- SATB2 (SATB homeobox 2)
- DDIT3 (DNA damage inducible transcript 3)
- COPB1 (coat protein complex I subunit beta 1)
- MTHFD2 (methylenetetrahydrofolate dehydrogenase (NADP+ dependent) 2, methenyltetrahydrofolate cyclohydrolase)
- MT1E (metallothionein 1E)
- PHLDA1 (pleckstrin homology like domain family A member 1)
- HMOX1 (heme oxygenase 1)
- TRIP6 (thyroid hormone receptor interactor 6)
- PLPP3 (phospholipid phosphatase 3)
- TMEM87A (transmembrane protein 87A)
- EPRS1 (glutamyl-prolyl-tRNA synthetase 1)
- KYNU (kynureninase)
- CTSL (cathepsin L)
- SRGN (serglycin)
- SQSTM1 (sequestosome 1)
- TSC22D3 (TSC22 domain family member 3)
- ANXA5 (annexin A5)
- RGS1 (regulator of G protein signaling 1)
- SEC24A (SEC24 homolog A, COPII component)
- ARMCX3 (armadillo repeat containing X-linked 3)
- IGKC (immunoglobulin kappa constant)
- HTATIP2 (HIV-1 Tat interactive protein 2)
- EIF2AK3 (eukaryotic translation initiation factor 2 alpha kinase 3)
- TMPRSS2 (transmembrane serine protease 2)
- MAP1B (microtubule associated protein 1B)
- SFN (stratifin)
- ARHGEF2 (Rho/Rac guanine nucleotide exchange factor 2)
- ALOX5AP (arachidonate 5-lipoxygenase activating protein)
- DUSP6 (dual specificity phosphatase 6)
- PPP2R3C (protein phosphatase 2 regulatory subunit B''gamma)
- CARS1 (cysteinyl-tRNA synthetase 1)
- FOXD1 (forkhead box D1)
- DUSP1 (dual specificity phosphatase 1)
- BHLHE41 (basic helix-loop-helix family member e41)
- CHST15 (carbohydrate sulfotransferase 15)
- GDF15 (growth differentiation factor 15)
- FOSL1 (FOS like 1, AP-1 transcription factor subunit)
- PDGFA (platelet derived growth factor subunit A)
- CST1 (cystatin SN)
- WDR45 (WD repeat domain 45)
- SERINC3 (serine incorporator 3)
- SPATS2L (spermatogenesis associated serine rich 2 like)
- S100P (S100 calcium binding protein P)
- SLC7A11 (solute carrier family 7 member 11)
- CLGN (calmegin)
- PYCR1 (pyrroline-5-carboxylate reductase 1)
- LMNA (lamin A/C)
- CEACAM6 (CEA cell adhesion molecule 6)
- SAT1 (spermidine/spermine N1-acetyltransferase 1)
- ARF4 (ARF GTPase 4)
- H1-0 (H1.0 linker histone)
- OLFM4 (olfactomedin 4)
- IER5 (immediate early response 5)
- PLPP2 (phospholipid phosphatase 2)
- TPP1 (tripeptidyl peptidase 1)
- ATF3 (activating transcription factor 3)
- ME1 (malic enzyme 1)
- CCPG1 (cell cycle progression 1)
- EIF4EBP1 (eukaryotic translation initiation factor 4E binding protein 1)
- CXCL8 (C-X-C motif chemokine ligand 8)
- MT1M (metallothionein 1M)
- CSGALNACT1 (chondroitin sulfate N-acetylgalactosaminyltransferase 1)
- PRAF2 (PRA1 domain family member 2)
- IDS (iduronate 2-sulfatase)
- RBKS (ribokinase)
- ASNS (asparagine synthetase (glutamine-hydrolyzing))
- NOP10 (NOP10 ribonucleoprotein)
- NPY (neuropeptide Y)
- WIPI1 (WD repeat domain, phosphoinositide interacting 1)
- MARCKS (myristoylated alanine rich protein kinase C substrate)
- ABHD4 (abhydrolase domain containing 4, N-acyl phospholipase B)
- MT1H (metallothionein 1H)
- GLRX (glutaredoxin)
- GFUS (GDP-L-fucose synthase)
- BAG3 (BAG cochaperone 3)
- KDELR2 (KDEL endoplasmic reticulum protein retention receptor 2)
- TXNRD1 (thioredoxin reductase 1)
- YARS1 (tyrosyl-tRNA synthetase 1)
- DNAJB9 (DnaJ heat shock protein family (Hsp40) member B9)
- DDX10 (DEAD-box helicase 10)
- HLA-DMA (major histocompatibility complex, class II, DM alpha)
- NIBAN1 (niban apoptosis regulator 1)
- CREB3L1 (cAMP responsive element binding protein 3 like 1)
- STEAP1 (STEAP family member 1)

Down-regulated or lower (139):
- ACAT2 (acetyl-CoA acetyltransferase 2)
- ADA (adenosine deaminase)
- ADISSP (adipose secreted signaling protein)
- AK4 (adenylate kinase 4)
- ALB (albumin)
- ALDH1A1 (aldehyde dehydrogenase 1 family member A1)
- ANP32A (acidic nuclear phosphoprotein 32 family member A)
- ASF1B (anti-silencing function 1B histone chaperone)
- ATAD2 (ATPase family AAA domain containing 2)
- BCL11A (BCL11 transcription factor A)
- BIRC5 (baculoviral IAP repeat containing 5)
- CA12 (carbonic anhydrase 12)
- CA9 (carbonic anhydrase 9)
- CALD1 (caldesmon 1)
- CARHSP1 (calcium regulated heat stable protein 1)
- CAV1 (caveolin 1)
- CCL2 (C-C motif chemokine ligand 2)
- CCNA2 (cyclin A2)
- CCNB2 (cyclin B2)
- CCND3 (cyclin D3)
- CD24 (CD24 molecule)
- CD320 (CD320 molecule)
- CDC20 (cell division cycle 20)
- CDC25A (cell division cycle 25A)
- CDC45 (cell division cycle 45)
- CDC6 (cell division cycle 6)
- CDH1 (cadherin 1)
- CDK1 (cyclin dependent kinase 1)
- CENPU (centromere protein U)
- CLIC3 (CLIC family member 3)
- COL4A1 (collagen type IV alpha 1 chain)
- CP (ceruloplasmin)
- CXCL10 (C-X-C motif chemokine ligand 10)
- CXCL9 (C-X-C motif chemokine ligand 9)
- DCK (deoxycytidine kinase)
- DCT (dopachrome tautomerase)
- DHFR (dihydrofolate reductase)
- DSCC1 (DNA replication and sister chromatid cohesion 1)
- DTL (denticleless E3 ubiquitin protein ligase adapter)
- EFEMP1 (EGF-like fibulin extracellular matrix protein 1)
- EFHD1 (EF-hand domain family member D1)
- ENPP2 (ectonucleotide pyrophosphatase/phosphodiesterase 2)
- ESR1 (estrogen receptor 1)
- EZH2 (enhancer of zeste 2 polycomb repressive complex 2 subunit)
- FANCI (FA complementation group I)
- FEN1 (flap structure-specific endonuclease 1)
- GBP1 (guanylate binding protein 1)
- GCH1 (GTP cyclohydrolase 1)
- GINS1 (GINS complex subunit 1)
- GINS2 (GINS complex subunit 2)
- GZMB (granzyme B)
- H2AX (H2A.X variant histone)
- H4C3 (H4 clustered histone 3)
- HBE1 (hemoglobin subunit epsilon 1)
- HELLS (helicase, lymphoid specific)
- HMGB1 (high mobility group box 1)
- HSPA8 (heat shock protein family A (Hsp70) member 8)
- IGFBP5 (insulin like growth factor binding protein 5)
- IGFBP7 (insulin like growth factor binding protein 7)
- IMPA2 (inositol monophosphatase 2)
- KANK1 (KN motif and ankyrin repeat domains 1)
- KIF20A (kinesin family member 20A)
- KPNA2 (karyopherin subunit alpha 2)
- LIG1 (DNA ligase 1)
- LMNB1 (lamin B1)
- LOC100505650
- LUM (lumican)
- MAL (mal, T cell differentiation protein (MAL blood group))
- MCAM (melanoma cell adhesion molecule)
- MCM2 (minichromosome maintenance complex component 2)
- MCM3 (minichromosome maintenance complex component 3)
- MCM4 (minichromosome maintenance complex component 4)
- MCM5 (minichromosome maintenance complex component 5)
- MCM6 (minichromosome maintenance complex component 6)
- MCM7 (minichromosome maintenance complex component 7)
- MELK (maternal embryonic leucine zipper kinase)
- MMD (monocyte to macrophage differentiation associated)
- MSH6 (mutS homolog 6)
- MUC1 (mucin 1, cell surface associated)
- MYBL1 (MYB proto-oncogene like 1)
- MYD88 (MYD88 innate immune signal transduction adaptor)
- NARF (nuclear prelamin A recognition factor)
- NEDD9 (neural precursor cell expressed, developmentally down-regulated 9)
- NPY1R (neuropeptide Y receptor Y1)
- NR2F2 (nuclear receptor subfamily 2 group F member 2)
- NTS (neurotensin)
- NUSAP1 (nucleolar and spindle associated protein 1)
- PBK (PDZ binding kinase)
- PCLAF (PCNA clamp associated factor)
- PCNA (proliferating cell nuclear antigen)
- PFKFB3 (6-phosphofructo-2-kinase/fructose-2,6-biphosphatase 3)
- PLK1 (polo like kinase 1)
- PLS1 (plastin 1)
- PPP1R1A (protein phosphatase 1 regulatory inhibitor subunit 1A)
- PRAME (PRAME nuclear receptor transcriptional regulator)
- PRC1 (protein regulator of cytokinesis 1)
- PRKAR2B (protein kinase cAMP-dependent type II regulatory subunit beta)
- PRPF4 (pre-mRNA splicing tri-snRNP complex factor PRPF4)
- PTMA (prothymosin alpha)
- RBP1 (retinol binding protein 1)
- RFC3 (replication factor C subunit 3)
- RFC4 (replication factor C subunit 4)
- RPA1 (replication protein A1)
- RRM1 (ribonucleotide reductase catalytic subunit M1)
- RRM2 (ribonucleotide reductase regulatory subunit M2)
- S100A8 (S100 calcium binding protein A8)
- S100A9 (S100 calcium binding protein A9)
- SCARB1 (scavenger receptor class B member 1)
- SERPINA1 (serpin family A member 1)
- SFRP1 (secreted frizzled related protein 1)
- SKP2 (S-phase kinase associated protein 2)
- SMC4 (structural maintenance of chromosomes 4)
- SNRPB (small nuclear ribonucleoprotein polypeptides B and B1)
- SNX10 (sorting nexin 10)
- SOX4 (SRY-box transcription factor 4)
- SPARC (secreted protein acidic and cysteine rich)
- SPRR1A (small proline rich protein 1A)
- STMN1 (stathmin 1)
- SUV39H1 (SUV39H1 histone lysine methyltransferase)
- TCF4 (transcription factor 4)
- TFAP2A (transcription factor AP-2 alpha)
- TFRC (transferrin receptor)
- THBS2 (thrombospondin 2)
- TK1 (thymidine kinase 1)
- TMEM97 (transmembrane protein 97)
- TMPO (thymopoietin)
- TMT1A (thiol methyltransferase 1A)
- TNC (tenascin C)
- TOP2A (DNA topoisomerase II alpha)
- TPX2 (TPX2 microtubule nucleation factor)
- TRIP13 (thyroid hormone receptor interactor 13)
- TSPAN3 (tetraspanin 3)
- TUBB (tubulin beta class I)
- TYMS (thymidylate synthetase)
- USP1 (ubiquitin specific peptidase 1)
- VRK1 (VRK serine/threonine kinase 1)
- VTCN1 (V-set domain containing T cell activation inhibitor 1)
- YKT6 (YKT6 vesicular SNARE protein)
- ZWINT (ZW10 interacting kinetochore protein)
